FOXO1 KD MOUSE GSE6623 CREEDSID GENE 505 DOWN
Mus musculus (genes given as human orthologs), ChEA3 benchmark signatures

Content: genes that go down after a single transcription factor is knocked out, knocked down or overexpressed (GEO study)

Genes (195):
ACSS1, ADRB2, ADRM1, AHSP, ALAD, ALDH1A1, ANKRD13A, AQP1, ASNS, ATF3, ATP5F1D, BAG1, BCL10, BLVRB, BTG1, C1QTNF12, CCL3, CCNL1, CCT7, CD24, CD69, CD81, CDKN1B, CHCHD10, CKS2,
CLK1, CNIH1, CNPPD1, COQ8A, CPSF4, CSRNP1, CXCL2, CYTH3, DDIT4, DDX3X, DEK, DHX9, DNAJB1, DNAJB9, DUSP1, DUSP5, DUSP6, DVL1, EEF1B2, EGR1, EGR2, EIF1, EIF5A, ELOB, ERMAP,
ERO1A, F2R, FAU, FOS, FOSB, FOXO4, FTH1, FURIN, GADD45A, GAS5, GATA1, GATA2, GDPD3, GLUL, GNL2, GOLM1, GPX1, GSTM5, GSTP1, H1-2, H2AZ1, H2BC4, H3-3B, HDGF, HMGB3,
HMGN1, HNRNPA1, HSP90AA1, HSPA1B, HSPA8, HSPD1, HSPH1, IER3, IFRD1, IMPDH2, INSIG1, IRF1, ISCA1, JOSD1, JUN, JUND, KDM6B, KLF1, KLF10, KLF6, LRRC47, LRRC8A, LYRM4, MAFK, MALAT1,
MARCKSL1, MCL1, MIDN, MKNK2, MRPL11, MRPL52, MRPS30, MT1A, MT2A, MTHFD1, NFIA, NFKBIA, NFKBIZ, NOP53, NR1I3, NR1I4, OAZ1, PAQR9, PAWR, PDE4B, PIM1, PIM3, PKIG, PKLR, PMAIP1,
PNRC1, PPP2CA, PRDX2, PRPF19, PSMB6, RABGEF1, RBM39, RGS1, RGS10, RGS2, RHOB, RMDN3, RPL10, RPL13, RPL15, RPL18, RPL18A, RPL19, RPL23, RPL26, RPL34, RPL36, RPL38, RPL39, RPL7,
RPL8, RPLP2, RPS14, RPS2, RPS26, RPS28, SAT1, SELENOP, SELENOW, SFPQ, SFXN3, SGK1, SKIL, SLC14A1, SLC3A2, SMAD7, SMG7, SMIM1, SMIM3, SNHG1, SNHG12, SNRPE, SOCS3, SRSF7, ST3GAL5,
TAL1, TENT5C, THBS1, TMEM14C, TNFAIP2, TNFAIP3, TSC22D1, TSC22D2, TSPAN13, TSPAN33, UBA52, UBALD2, UBC, UPF1, UROD, YBX3, ZFAND5, ZFP36, ZFP36L1, ZFP36L2
